Organism: Homo sapiens
Source: Harmonizome dataset NIBR DRUG-seq U2OS MoA Box Gene Expression Profiles (part 2 of 2)
Set type: drug perturbation
Association: gene-drug perturbation associations by differential expression of gene following drug perturbation
Measurement: gene expression by RNA-seq

Decreased expression, continued:
YDJC, MRPS18A, PPP1R10, SPC25, BAZ1B, SNRPD2, SNX8, SACK1D, C4orf46, IP6K1, ABT1, MAGED4B, PAFAH1B1, TBPL1, DCLRE1B, TBP, MED8, EIF3B, DTX2, PWP2, TMEM127, PBK, ZFP64, RBM4, GORASP2,
SMNDC1, SART3, PDCD10, GOPC, NACC2, YWHAH, YWHAG, ALKBH4, ERCC3, DERL2, NPR2, TSLIG3A, GMNN, PHLDA1, GPBP1, SMC4, FKBPL, NEK2, VAPA, SDF2L1, VEZF1, TMEM200C, MSMO1, ATAD5, TRMT2A,
ASB6, SDF2, INTS14, POM121C, ZNF691, MLLT1, RBM14-RBM4, KANSL2, UQCC3, CNOT11, SHB, TMEM60, PER1, CCNB2, NUP98, TIMM17A, URB1, BAG3, AAMP, MYO9B, KCNN4, RUNX2, ZNF668, FBXL15, DNTTIP1,
SDR42E1, RBM38, PPP1R9B, STEAP3, TMEM97, USP1, GINS2, ISCA2, ARFGAP1, RAD51, RING1, GUCD1, TANK, RRP7A, ANP32B, ZBTB17, VPS18, DHX33, PBDC1, PDE4A, NUFIP2, SETD1A, WNT6, CHAC1, KPNA6,
FAM120C, AUNIP, UQCRFS1, ZNF48, ATG2A, DNAJB12, MN1, CHKA, TCEAL8, IDI1, SERBP1, PML, AP5B1, SLC1A5, CCDC137, METTL1, RIPK1, DUSP11, TTC1, PLCXD1, CDT1, GATAD2B, LOC102724023, TPRG1L, DENND5A,
SNRPA1, NINJ1, NUDT16, FBXO5, TEX10, URGCP, NEDD9, GAR1, SLC25A15, FEM1B, ZNF346, ZFPL1, VLDLR, MED16, GTPBP3, CTU1, MON1B, PHETA2, RBM28, WRAP73, DMAP1, SNX2, POLR2B, SYNRG, DEPP1,
TTF1, ZNF3, SRP54, NLRP2B, MAST3, FZR1, PI4K2A, TSPYL1, ZNHIT2, SLC2A1, XRN2, EXOSC10, TCF15, C9orf85, TENT5B, FAM32A, TOP3B, NUP214, ADORA2B, CSK, ST6GALNAC5, RAD54L2, SLC10A3, COMMD7, PRKRIP1,
TMEM101, MAPK6, FXR1, CENPB, ACOT2, NOL12, SYNPO, SMAD6, TTLL4, FAM111A, ZSCAN2, ZNF71, TNRC6B, USP22, TREX1, RBM10, SNX21, RBM22, RRAGC, HMG20A, DDX6, PFDN1, C11orf68, STK17A, TRRAP,
ZW10, PITX1, CSRNP2, SUPT7L, CDK11B, WDR74, PPFIA1, RPL18, CTDP1, SKA1, ARHGEF7, BRF2, ATRIP, LONP1, TMEM138, HIRIP3, ZFP36L1, MRPL40, SOX9, WDR18, ZNF609, PLCD1, CDR2, MRPL50, WDR33,
QRICH1, RANBP3, NASP, POGK, TSSC4, MALSU1, THAP4, MBLAC1, NIT1, KLF6, L3MBTL2, TYW2, NIF3L1, PMAIP1, SLC25A19, ZNHIT6, INKA2, TXNL4B, SON, SRSF6, ALKBH2, LENG1, TUBB2B, ZMYND19, FBXO28,
NDE1, USP9X, MIMS1, NSDHL, POLRMT, TPR, SYNGR2, CDK5RAP1, STRADA, CBX5, MED14, DTL, CKAP2L, ISY1-RAB43, SPOUT1, PKNOX1, PGF, PIM3, THAP3, ZSCAN18, TXNRD1, MYC, SERPINB6, MTMR14, RAD21,
PSMA5, MCM10, EPHA2, HMX2, EXOSC2, NUDT2, RFC4, UMPS, TPST1, IGSF9, BRD2, FDXR, NRF1, TSC22D4, MRPS25, FAAP24, IFFO2, PURB, RUNX1, TTC23, TRMT10C, SRSF4, GRSF1, SMIM3, PDGFA,
PUM2, HDAC7, ARHGEF11, ARVCF, PSEN1, ETF1, PINX1, RBM15B, SLC12A7, WDR3, SRRM5, TFG, MRPL15, PICK1, SQSTM1, RBMX, MRPL45, ZNF394, LZTS2, BRD4, BAK1, APBA3, UBALD2, TPGS1, ABL2,
KTI12, KCTD2, WDR70, CENPO, AHNAK2, CTNND1, C8orf58, PRPSAP1, HNRNPU, PYDC1, MAPKAPK2, PIMREG, RRP8, NIP7, TNS3, SIPA1, ECSIT, MTERF1, SMAD5, COA3, ING1, C6orf136, FAM193B, PSMG2, RAB3GAP2,
TMPO, CDK11A, AIFM2, WHR1, FAM53C, ESS2, NRBF2, TMEM69, HNRNPH2, GTF2B, EMC8, CUL1, MED28, EIF1B, DUSP8, SND1, GPAT4, TRAPPC12, MRPL46, REEP4, NPRL2, CNOT8, PRR5L, CPSF4, S100PBP,
DHX38, PEX14, MT1E, UBE2O, HMGCS1, MAP3K4, DDX23, SNRPB2, DHRS1, RAB5A, TMEM51, RSPRY1, DGAT2, TBC1D10B, CBR1, EGFLAM, ZBED4, PLIN2, SEC16A, NTMT1, HS6ST1, RASSF7, TOM1, WAPL, ZSCAN32,
FAM47E-STBD1, GLS2, B4GALT3, NAIF1, TASOR2, PRAG1, EID2B, SMARCA5, BRIX1, IVNS1ABP, COMMD3, OSGIN1, PREB, YJU2, UBE2T, HOXC11, UBE2Z, RAB7B, EMG1, EIF3L, BCL11A, PHF13, FUS, DIDO1, FAM117A,
MSX1, PRKAB1, ATAD2, RNF121, RAB40C, CSTF2, NOL9, ZBTB22, CCNO, MKS1, TICRR, RNF139, PPIL2, ARHGAP10, TM4SF1, ACSL3, POLDIP3, SDAD1, SMIM26, SUPT16H, OTULIN, PI4KB, GFOD2, SRXN1, NLRX1,
CCDC174, LMNA, COMMD2, PNRC2, CTCF, BRCA1, ZSCAN9, WDR26, ARFIP2, PPP6R3, TRIM11, PES1, EIF4ENIF1, MTG1, KIF11, GNAI1, RETREG2, SLC25A29, ZFPM1, TUFT1, SEMA4B, AQR, SEPHS2, DPH5, NSUN4,
ZNF580, RBM42, TP73, MOCS3, UTP6, TXLNA, AP5Z1, ZNF133, KIAA1217, CEP85, EPOR, MAGEH1, BORCS5, COQ10B, NR3C1, PDCD11, MOV10, MPLKIP, CHST10, CDC25A, MYPOP, MOAP1, ZDHHC6, PDPR, SNAPC4,
USP35, GET4, SMARCA4, PSME4, TERF2IP, C2orf42, TERF2, EAPP, EIF5B, EIF6, WDR24, MPST, KCNK1, TUBA4A, LASP1, AURKC, NPIPB5, PGM3, ARCN1, ANKZF1, TXNDC9, DHX37, GTF3C3, FBXO42, ULK1,
KHNYN, ARFGAP3, PHLPP1, MED20, HYAL2, RECQL5, HRCT1, RTL10, CASKIN2, HSPA14, DNAAF2, KLHDC8B, ZCCHC24, CENPE, STIL, CIAPIN1, ZMIZ1, LRIG3, WNT11, SCRN2, TIGD5, SOX17, SRRD, POLR2A, OGDH,
NKX2-5, RAB11FIP1, CNBD2, ZNF622, ADIPOR2, RMI2, CHURC1-FNTB, UTP25, KIF5B, LBX2, SESN1, LDLRAP1, DDIAS, CCDC134, CREB1, BTRC, LLPH, EXOC3, IFNGR2, CGGBP1, ZBTB45, TUBB4A, POLR3H, VPS37C, UBAP2,
TIMM9, FN3KRP, KBTBD4, LEMD2, RAB35, RAB32, HYLS1, ZNF76, WRAP53, CDK1, MSRB1, ZNF134, MTFR2, UBE2N, KBTBD2, BHLHE40, FOXO6, CCDC34, SETD2, MRPL54, ETV2, SCHIP1, CHMP1A, CROT, HSDL1,
MRPL18, TM2D2, SPATC1L, FBXO31, INSIG2, ERAL1, TARBP2, CREB3L4, SIX5, PEX11B, SPTLC2, ZNF74, CDC27, ENKD1, CARD10, SLC39A3, MAP3K3, CAPRIN1, SLC25A17, IKBKG, MAPK14, EIF2B4, HOXC13, DOHH, VGLL4,
TLK2, HOXC6, CCDC22, PIAS4, SAV1, PXMP4, PSMD14, PPRC1, RHNO1, TLE1, SMURF1, RPS16, RNF220, BLOC1S5, AMMECR1L, ARFGAP2, URB2, ZC3H14, TENT4A, CBX2, ARPC5L, REXO4, SNAPC1, BNIP2, CDC23,
SELENOO, SYVN1, ACOD1, YTHDF3, MAGED1, TBL3, AURKAIP1, NCF2, MFN1, MAEA, WEE1, GNAI3, SEC22A, CACFD1, COIL, ZNF260, MAPK8IP1, FBXW11, WDFY3, KLHL42, MRPS27, NR2F2, LSM6, NCKIPSD, SIK2,
CCNL2, RANBP2, SUPT20H, RSRC2, TMEM184B, DDX3X, MEAK7, SRPK2, USP42, TEDC1, DHX57, MRTO4, PRPF19, SETX, METTL23, DNMT1, ZNF174, PTPN9, CEP95, LMCD1, KRI1, NSUN2, BAHD1, MRPL57, PRC1,
SF3A3, RABGGTB, EEF1AKMT4, OSBPL2, FBXL3, CDKN2C, LCAT, POLR1E, SIRT7, SPAG7, PRPF3, EWSR1, TNFAIP1, SLMAP, LRRN1, MRPL30, MOB3A, PSMD1, ZNF83, AKAP1, NFKBIL1, MTREX, OGFOD1, AP4M1, CTDSP1,
CENPL, CAND1, DUSP7, ZDHHC7, TNIP1, SKI, DCP1A, CRADD, NDEL1, TTC5, MTG2, PIP5K1A, POMGNT2, THOP1, NFIL3, TBC1D25, PIGM, PDP2, U2SURP, IQSEC1, IKBKB, DYRK2, KCTD10, METAP2, KLHDC2,
MAU2, BAIAP2, MAFG, VRK3, FANCA, AIMP2, AMPH, MTMR12, TFCP2, ADAT3, HNRNPAB, TMEM70, ASH2L, NECTIN2, CMAS, RLIM, KLF11, USP30, MPP2, STK38, EIF2B2, VAPB, ALAS1, RNF169, FBXL18,
CD70, TCTN3, RETREG3, ERLEC1, AKIRIN2, KATNB1, GBA2, NFYC, CALCOCO2, RXRB, HERPUD2, UAP1, CCS, MMS19, GIGYF2, TMEM184C, NAB2, RAB7A, MIA3, CSNK1G1, ARHGEF18, UIMC1, OSBPL5, TUBB6, SQLE,
TAOK1, COPS4, GOLGB1, TICAM1, HMCES, VMA12, CDYL2, ARRB1, DRC4, TRIM56, ERBIN, RBM7, GOLPH3L, TSR1, C6orf89, METTL4, PTCD3, SESN2, TBC1D10A, PPCDC, ZBTB48, ACKR3, DDX42, HMGN4, DHX32,
TMEM18, ZNRD2, DHODH, FAM217B, STRIP1, FIZ1, ATXN2, USP25, RANBP10, PISD, MSL1, PHKG2, MED13, PQBP1, RBL1, TGIF2, C1orf50, ARHGAP11A, MTFP1, POLR1B, THRAP3, DHX8, UACA, SEC24C, KLF16,
ARL4D, TEFM, RPAIN, ETAA1, CWC25, PPP4C, HPS4, SPAG5, NUBP2, ZNF740, CCDC97, MLH3, EIF4A2, ANLN, RAMACL, POM121, MAPRE2, DPEP2, SPSB1, INAFM2, ACOT1, BTG2, NAGK, CBX8, FAM222B,
CNKSR3, PAX5, ARMC6, NIPSNAP2, EED, CDK7, SETDB1, FITM2, PPP2CA, DHX9, CTBP2, MPV17L2, UBLCP1, SLC25A25, NUDCD3, KAT6A, MED4, ATF7IP, ASB1, STARD8, ZBTB42, WFS1, SIK3, ZNF584, SPATA33,
MCM5, KIF2A, NCOA1, TMUB2, GLCE, GNL3, GSK3B, CLUH, SCAMP2, LMNB1, EFNA3, FTO, SUGP2, KCTD6, ATF6, ORC6, SMCHD1, ZNF317, CYB561D2, MAGED4, DCAF7, PDF, ZNF706, ZC3H18, TEAD4,
SEC23B, TLR4, PDCD6IP, ING3, DDX27, IGF1R, DNAJA3, WDR48, KIF7, SLC30A3, MAP3K7, MANBAL, RNF31, TM9SF1, VAC14, HSD17B7, ERBB2, NECTIN4, ASF1B, MFN2, UNC13D, HTR1D, INIP, BCL2L1, BCAS2,
FOSL2, TIMM44, SYS1, RNF40, PATL1, CUL4A, LDB2, NOP2, PTGES3, BCL9, DHRS7B, DDI2, PPP4R1, PTPN21, FOXF2, RAB34, NEURL1B, ENC1, PPHLN1, BRD3, ABHD17B, MYT1, RANGAP1, TMEM92, ELAC2,
TUBA3C, UBE2V2, CDC42SE1, LRRC59, GMPPB, PAK4, NAA35, HEATR6, MAVS, NOL6, MAP2K5, TRO, EIF2B5, WNT5B, RAB11A, PHC2, MAGEA11, TP53INP1, SCFD2, ZNF747, IPPK, ZNF404, ZNF410, RNF19B, HCFC1,
WDR91, OCEL1, SH3BP5, EPM2AIP1, TBCCD1, ARSI, SNAP47, ENTPD6, SSBP3, USP54, DCAF4, GDI2, ZFP90, FGF21, DCUN1D1, HDDC3, PLEKHG2, BNIP1, MOGAT2, GSK3A, ZBTB35, TRIO, RASGEF1C, VKORC1L1, TMEM201,
RRS1, TFAM, BCOR, CCHCR1, SPRYD4, KDM4B, AATF, E2F6, PLAA, OGA, FAM120B, RMND1, TBC1D14, INO80B, RAB23, ZBED8L, KLHL9, ARMC1, TCERG1, FZD5, POGZ, CENPA, ARAF, DGCR2, ZNF791,
MLXIPL, ATXN7L2, ZRANB2, BET1, RIPK2, NFKB2, ACVR1B, GRPEL2, RPP14, RPRD1B, RNF25, CTDSPL, MKLN1, LRRC8A, CTTNBP2NL, DLC1, DNAJC21, MRPS5, ZXDC, DNMBP, PLRG1, INHBA, ATG7, ABHD8, OXSR1,
LMTK2, PRRC2C, MIDN, STAM, RAB18, TGFBR2, ARAP3, ING4, PARD3, TRADD, DAGLA, GABPB1, ELOVL6, HSPA9, ACTG1, MOGAT1, HSF2, MFSD2A, ATP1B1, STK11, HSPH1, GMPR2, SDSL, ELFN1, ATMIN,
SH2B2, PHLDB1, MRPL17, AGFG1, SIRAL1, STXBP6, CCDC85B, SEMA4C, ZKSCAN2, FOXJ2, POLR3E, ZBTB24, SELENOS, NFKB1, DYRK3, DBF4, AFTPH, ZNF697, AASDHPPT, C6orf47, QSER1, SPRYD3, ETS2, NFIB, RAB20,
RBM19, ZNF749, WTAP, CHST12, PIK3R3, WDR55, TMEM170A, RPUSD4, KSR1, TMEM263, TMEM203, MRPL43, POLR3A, ZRANB1, SLC2A3, TRIM39, REST, TLCD3A, RBMXL1, PMPCB, RRP15, MAP2K4, OTUB1, PNO1, CCSER2,
ENDOV, ZNF599, TBC1D4, ZNF672, BRMS1L, ARL4A, FHOD1, DEDD, CENPVL3, HMGCR, TRIM35, BCLAF1, PAOX, SMARCAL1, TWIST2, FANCG, SLC1A4, SEH1L, ACOT4, EPHB3, UBXN4, RAB10, PEX16, KDM2B, ZNF7,
ZNF787, BRD1, TADA2B, CCNK, RAB14, C1orf174, CDIP1, SLC26A6, CDYL, IKZF5, DDX20, CPTP, BMERB1, TAOK2, STAT2, UTP11, IMPDH1, RPL10L, EP400, PPM1A, COASY, TRUB2, CBFA2T2, CRYGS, COX15,
FANCE, UBR7, TP53BP2, TGFBRAP1, FAM185A, LCMT1, EDC4, ACADS, THUMPD2, HSH2D, DIAPH3, SRGAP2, MRPS6, PIK3R4, ZNF250, PDCD7, CEBPD, FOSL1, EMC2, TRIM21, ZSCAN21, OXSM, RPP30, TSKU, NLRP4,
ERCC6, GGA2, FUNDC1, FBXO33, SNRNP40, ANKRD11, RABGAP1, SLC6A9, CATSPERH, AIFM1, MMADHC, COQ9, ZNF514, CROCC, ZBTB34, GPHN, UBOX5, SLPI, NR1H2, CYTH1, TUG1, SEC14L1, JOSD1, TNKS, TGFBI,
EP300, HBEGF, PRRC1, ZNF24, CSDC2, FBXO21, NAA60, ABI3, DHX40, SLC25A3, KRT34, NFKBID, RGMB, RAD54L, ZC3H13, HPS6, SENP2, SIAH1, DDX18, ANKFY1, KLHDC4, ZNF496, DPM1, GZF1, MAX,
GDF15, CPT2, YY1, DUSP18, RHEBL1, KANSL3, FNTA, BORCS6, UNC50, NUSAP1, BRICD5, AARD, RIMS3, KAZN, PRRC2A, YPEL3, PPFIBP2, MLLT6, EXOSC7, GSPT2, SUGP1, MASTL, AREL1, ZNF263, FBXO11,
NANP, WDR59, YEATS2, FAM193A, TIFA, LAMTOR3, AEBP2, PDGFB, FARP2, SYT12, ZNF248, GPATCH4, NR2C2AP, RDH14, HOXA7, GPANK1, NDST1, EEFSEC, ZFYVE1, DAB2, ANKRD13B, TSC22D2, C3orf38, AP5S1, ARFGEF1,
C5orf24, PATZ1, CAB39, TUBD1, VTI1A, ARGLU1, RSBN1L, ARMCX2, CYTH3, PTPN3, CREB5, WNT5A, DCP1B, CDC40, RNF138, TBK1, ARNT2, TRIM68, B9D2, MED31, LMBR1, PWWP2B, ORMDL3, SYDE1, UBQLN1,
WDHD1, EME1, GOLGA1, MED22, RNF135, DHX36, RNF20, HACL2, CTPS1, RPAP1, BRD9, RNF115, HOOK2, ARID3B, DVL2, PPP5C, NRAS, RCCD1, IFNAR1, TRIM33, C1orf35, MAP3K14, MED21, ZNF90, MRGBP,
BLM, SUPT6H, DGKD, CAMSAP2, RELL1, STX4, VSIG2, BCL3, ANKRD16, TGM1, PHACTR4, WDR36, FDXACB1, PPP2R5E, ROCK2, PANK3, CSTF3, NUP160, KMT2B, WDR6, BRF1, ZNF549, NUP85, IMMP1L, MBD1,
NUF2, VGLL2, USP3, PRPF38B, IBA57, RAPGEF2, ZSWIM8, CC2D1B, HOXA11, MLLT11, VIRMA, USP48, FOXO3, NMT1, SHQ1, EIF2AK2, CCDC93, USP5, ZNF16, ACTR3, CCDC9B, CCDC24, NPLOC4, ELL, COQ5,
MMUT, DHX29, SMARCAD1, ORC4, RAB3GAP1, TINF2, SLC25A38, RIPOR2, ZNF830, FANCC, NES, ST20-MTHFS, METAP1, LRRC20, NEIL3, MFHAS1, TNS1, INCENP, CDV3, KLHDC3, FBXO46, NR1H3, SAMD4A, SLF2, MPHOSPH6,
MIER2, GOLGA2, VPS37B, CRK, PSMC2, MSANTD4, ARIH1, CUL3, RAB9A, TMEM248, DHX34, PRPF38A, SF3A2, ASH1L, MICU1, MCAT, RCC2, PHF20, BANP, SOCS5, NUB1, MRPL35, EIF4E, NLE1, ZNF146,
CDAN1, NUDT19, CDK5R1, TARS2, TNKS2, ARHGAP31, APBB1, PXDC1, JRK, AKAP8L, RGPD8, LRSAM1, TPRN, TRMU, TAF15, GDNF, CENPC, PDHB, LARP4, AK8, INO80, ANAPC1, SNIP1, RGMA, PRKCH,
RELT, TMEM187, MLPH, REV1, LETM1, SYTL4, AMOTL2, PRMT6, ZNF766, CHCHD4, ERRFI1, DEDD2, TULP3, CCNQ, KNSTRN, JKAMP, LAS1L, NPIPA2, ZFYVE26, COG4, LYSMD4, KIAA1671, SLC29A2, FAM114A1, CRNKL1,
DBN1, SLAIN2, MTPAP, USP37, SPG7, VPS33A, NAT9, LIN9, HELZ, FLT3LG, EIF3D, ZNF487, SPSB3, UBE2H, PNN, STARD13, MYRF, MISP, NSFL1C, YTHDC1, PACRGL, GOLGA4, TFB1M, RAB11FIP5, GLI2,
GINS3, IFT38, WBP11, WIPI2, PRKCQ, SPRED2, RNF185, MAPK1, MNT, WARS2, SACM1L, STRN, KRT80, PA2G4, NRIP1, HERC1, SIN3A, HOXD9, FRYL, ASF1A, SLC25A12, PIF1, ZNF189, TNIP2, PPP6R1,
HERC6, AFF4, YARS2, GNAZ, NPM1, TBL2, PPARA, MLF2, PIGC, TAC4, SEC24D, SAP30, ASPSCR1, GPR39, SLC25A44, ELP3, PRR5, SNX5, ARMC8, MAB21L4, HR, PPP2CB, ZMYM3, THOC6, SFT2D3,
GSKIP, CDKAL1, RASD2, GLOD4, MSTO1, HMBOX1, DAND5, SH3PXD2A, PTPN18, ZFHX4, ZHX3, UBL4A, RAP1B, UTP20, HSPA1B, ALS2, MEX3A, MVD, PBX1, CHST6, ANKRD54, DCAF15, GFOD1, SUFU, ZKSCAN5,
SRC, MKRN2, ZNF512, FAR1, DDX11, RIBC1, POLH, CNOT2, DR1, RNF168, LAMA5, TRMT6, SLU7, DYRK1A, TBC1D13, ERVK3-1, KLF13, PAFAH2, SBNO2, PHLDB2, GTF2H4, GCLM, NT5C2, PUM3, SCO1,
KIF18B, THEM6, KCNC4, RBM4B, DDX10, TYSND1, UBALD1, ANKS1A, MED25, BCORL1, INTS4, TRAF5, ATN1, ABCF2, PPP1R37, TSEN34, NOC3L, ORMDL2, PNMA2, SC5D, DIPK1A, FRMD5, DTNBP1, DDX28, TRAPPC13,
MARK4, SMAP2, BCL7A, DHX30, ARMCX3, FXR2, SPIRE2, ARHGEF10L, GCLC, SACK1H, UNC119B, INTS12, USP13, MINK1, RCC1, MUC4, MOB4, UBQLN2, CPSF2, ARHGEF17, MPHOSPH10, TCF7L2, KCNG1, WDR73, SRRT,
PARP14, DTD1, PYGO2, WDR89, RNF166, SHCBP1, AKAP9, HMBS, MYO18B, PEX3, WDR7, CENPI, SLC27A4, TTPAL, HIF1A, ARG2, HTD2, LRRC75B, STK24, DIS3L2, ZNF547, PARG, BCL2L12, ZNF627, IPO7,
SSBP2, TUT1, PRKCD, MORC2, RAPH1, ZNF613, SULT1A3, BCL11B, LRRC41, HEXIM2, KIF15, DOT1L, PWP1, PHF6, PIGW, TRABD, ROGDI, SEC62, ISL2, RAB24, MRTFB, ENDOG, NFATC2, PLIN3, PHETA1,
PARS2, ALDH3A2, USP19, SLX1B, PYCR3, G0S2, KHK, KIF1B, ACTR8, ANKRD13D, ARHGEF2, ARHGAP12, GMEB1, ZNF516, PPM1F, LRFN1, SDE2, CCM2, DRC11, ARID5B, ARL6IP1, LRFN3, MUC1, WNK1, KAT14,
LETM2, GPATCH2L, FAM50A, ATXN1L, SLC2A8, SLC33A2, LGALS8, HERC2, ACCS, GNPTAB, TRIB1, RTN4IP1, PSD3, GAS2L3, SCAF1, PUDP, TBC1D23, BIK, KLHL22, SLC35A5, INTS11, CDC25B, RAB11FIP4, GTPBP4, CASP9,
KIAA2013, DDRGK1, DNTTIP2, ATP5F1A, SMAD4, GJB3, LYSMD2, THAP8, NUDC, FAM110A, BLZF1, PPWD1, GPATCH3, NLGN2, OTULINL, ZNF148, SPRED1, TRAM2, NUDT6, DCAF16, TOR4A, ICE1, C19orf44, RPS4X, SSB,
RINT1, SRI, TOR1AIP1, NCBP1, SLC16A1, RBPJ, YAF2, RPRD2, AHSA1, RELB, USP20, CDK9, FBXW9, AKAP10, TLNRD1, EPB41L4B, DFFA, RAP1GAP2, DCAF1, BORA, HDAC2, SLC9A3, HUNK, PPID, RTL6,
PTCH1, CRKL, ABCD3, GIT2, ABHD17C, FLRT2, HOXB13, TMEM41A, CC2D1A, AMOTL1, ARFGEF2, MOB3C, MYD88, TMEM39B, CCDC126, KCTD21, NOC4L, KHDRBS3, SV2A, CASTOR1, TP53I3, PDSS1, EXOSC3, POU2F1, SCAF4,
ZNF618, EXO1, RDH13, NOP9, TPM1, LYN, PTMA, CFAP298, SUSD6, ENTPD4, CDC42BPA, PLPP6, GTF2E2, ZNF311, RB1CC1, NOL7, UBE2K, BTF3L4, DIP2B, METTL14, CHMP4B, LANCL2, GGT1, ADPRM, SGK1,
TOP1, EXOG, TRAF6, SCN5A, METTL2A, ZFP62, CKAP2, SF3B1, TIAM2, FBH1, SYNGR3, ARL5B, CCSAP, AAAS, APTX, NBPF1, PABPC1L, NAF1, EIF3A, SEC22C, C1orf52, CLCF1, HNRNPK, ZNF438, FKBP15,
DYNC1I2, PPOX, TMCC2, ZNF638, MBD4, RPS6KA3, RBM15, WIPF1, DDHD1, BAZ1A, GINS4, NAA30, QTGAL, SPACA6, CTC1, HCCS, TOMM20, TRIP11, NFATC1, NFYA, SLC2A10, ABHD13, SIRT6, TMEM140, ARFRP1,
STON2, FKBP4, NFRKB, SRRM1, RNF187, UTP23, FBXO30, ZHX2, GDAP2, ASPM, ZKSCAN1, TMEM222, LDLR, DCBLD1, CDK5R2, DLGAP4, CDS2, ZNF605, SYTL1, STK17B, NUP155, FANCF, ANKRD2, GPRC5C, EDRF1,
FBRSL1, GMEB2, SLC35B4, CHST1, SLC20A2, PDE6D, GAS2L1, NMNAT1, TTC31, SEPTIN9, GTF2F1, ADO, DPP3, RHOT1, FYN, WASHC2A, IRF9, DNAJC8, ZNRF1, AMDHD2, DHX16, ZKSCAN8, TEDC2, FOXK2, PSMB5,
TTC4, BCS1L, RBBP5, SGF29, AHNAK, TRMT1L, SPATA2L, ZNF45, ZSCAN25, ZNF561, ZNF451, KIAA0232, TRIM13, SAYSD1, SP100, SMURF2, EHMT1, PRPS2, XRCC1, DLST, RIOX2, DROSHA, ACTR6, RUSC2, CLDN15,
PRICKLE1, HSPA4, NSA2, ETV3, ACBD3, ZNF526, FAM174C, NOA1, NPHP4, CHST2, RPL5, BICD1, GPRIN1, PBXIP1, CCDC43, BAG5, SOCS4, TEX264, PIP4P2, ANKRD46, MACO1, NSD1, IREB2, DOLK, FGD1,
PDGFC, TBC1D20, CDK13, POLD3, HSPD1, MTCL1, DIMT1, PHRF1, RAB36, NISCH, RAB21, LRCH3, MED11, PLEKHO1, SMN2, TRIM44, OTUD7B, ALKBH1, CACTIN, CASP7, RNF43, NRBP1, ATL2, RIMKLB, DBR1,
JARID2, VPS35, CARD16, ANAPC2, NADK2, TMEM214, ZNF114, ATXN7L3, SOWAHC, KIAA1143, MAK16, MYORG, ZNF35, LRIF1, PSMD12, KRIT1, ANKRD37, FBXO3, NSMCE4A, HOXA9, PTPN1, ERCC6L2, MMP24, NGDN, HAT1,
RABGGTA, ELMO3, MDM2, TUT4, KIAA0586, CTNS, ZNF644, LHFPL2, SLC40A1, MLYCD, HDAC5, CDK12, BLOC1S4, LMO4, GPR162, SPDL1, ZNF354C, NINL, PRDM2, WBP4, CENPP, SLC30A6, VPS4B, CEP170, EIF3J,
TXNIP, APH1B, CCDC28B, DNAJC7, NECAP1, MACF1, BCAR3, ZIM3, ZNF2, ARID3A, CHSY1, COQ10A, KLC1, KYAT3, CBL, PLPP3, NCOA4, GTPBP8, MRPL38, PCYT1A, LBHD1, NUDT4, PAXBP1, SLC16A3, TMEM53,
SEC24B, VPS45, FBXL12, USP38, FBXO8, USP36, AKAP17A, RMP64, CMIP, SP6, WDR47, SNRNP48, SCML2, ARHGEF26, TMEM79, SIRT5, ZIK1, EPS15L1, ADGRE5, ELP4, ZYX, ZNF792, MAML1, ZMYM5, GSPT1,
UBE4B, PER3, ATPSCKMT, NOD1, TBC1D24, DNAJB5, ZNF764, SPATS2, OAS3, SFMBT1, SPINDOC, CHD6, RABEP2, BEX4, XRRA1, SPHK1, TGFB1I1, DTX3, CDRT4, NAT14, ACYP1, GNE, TSLIG3B, TESK1, CLPX,
ZNF473, C9orf72, TRAPPC11, SLC25A32, LMO1, CCDC167, TCEANC2, ZNF384, SERTAD2, RAB39B, PILRA, IER5, TRIM26

Gene list: AB-33-EM56_10uM
Dose=10uM (Novartis)
